WAY-100635
Homo sapiens, Harmonizome dataset LINCS L1000 CMAP Chemical Perturbation Consensus Signatures

Set type: small molecule perturbation
Association: gene-small molecule associations by differential expression of gene following small molecule perturbation
Measurement: gene expression by L1000 assay

Decreased expression (1):
- DFFA (DNA fragmentation factor subunit alpha)
